RINT1
Homo sapiens, Harmonizome dataset CM4AI KOLF21J CRISPRi Gene Perturbation Atlas

RAD50 interactor 1.  (NCBI Entrez Gene Database, 60561)

Set type: gene perturbation
Association: gene-gene perturbation associations by differential expression of gene A following perturbation of gene B
Measurement: gene expression by RNA-seq

Increased expression (225):
GMCL2, FOXN4, DLX3, ANGPTL7, CARNS1, OR8D4, HTR4, SPATA9, FCGR2A, PCDHB12, LMO1, COL15A1, UCP1, S100A14, ZBTB47, IRF2-DT, SHOX, DIPK1C, CLEC2A, CEBPE, CXorf65, KCNJ4, MS4A4E, ADTRP, IL22RA2,
PLIN1, NME8, TNFRSF6B, SIRPB1, GLUD2, NCF1, MMP13, LRG1, TNFSF13, LRRC63, B3GNT6, TAS2R13, TAS2R19, MPO, NMS, SP6, NMUR1, MISP, VWA3A, OLFM4, GYPB, PBOV1, C3orf22, C9orf152, LCN15,
SMIM5, KCNE1, CPB1, RXRG, CARD18, SPMIP1, KRT80, MUSTN1, CYP4F8, GC, IMPG1, SDR16C5, CNTN6, COX8C, ACER1, STING1, SPATA31G1, H2BK1, LOC124903233, CFAP107, TEX46, H2BW1, CATSPERZ, VXN, CPHXL2,
PABPC1L2B, OOSP1, NXPE1, CLDN2, CCDC17, GDF11, DMP1, NKX2-5, RS1, P2RY6, THPO, LOC124900192, C3orf80, PGA5, SAA1, SASH3, SBSN, CLDN22, C1QL3, HSPB6, SCRT2, IL11RA, STEAP4, HCRT, C16orf78,
CARD6, ABCA13, TTC9B, COCH, NUTM2D, COMP, PLA1A, PROK1, GH2, MT1M, PRPH, SAMD5, CTXN2, ACSM4, F2RL3, OR56A3, NOG, C11orf91, AQP7, PCDHGB5, TSLP, CRYBB3, LCN1, MBOAT4, HPD,
HTR2A, SLC6A17, GBA3, PDCD1, CYP2C19, MLC1, IL33, CITED1, SERPINB8, OPTC, OXER1, MMRN1, MEIG1, PODN, EVI2A, BTG4, FGF7, RIIAD1, ERAP2, ERICH3, GDI2, MMEL1, PRSS38, PSG3, TRPM8,
ITPKA, SMIM17, KCNH4, SH2D1B, SYTL4, LRRC25, ALLC, LY6G6D, MORN5, PGF, GABRB2, C19orf84, C1orf202, MEOX2, CAPN1, SGCB, RPS3A, BLM, MMP25, VSTM4, TCTN1, RPL3, NECAB3, PABPC1, NRTN,
B3GALT5, RSL24D1, KCNJ2, MSC, ZNF182, C22orf23, DNAAF19, FAIM2, CAMKV, ZNF525, HCCS, HLA-C, MYO1F, NPM3, GPR176, FMN2, SAV1, ADGRG3, PSMA2, PDPR, PAFAH1B2, RNF7, DHX29, SLC5A3, FRAT2,
ARPC2, GOLPH3L, EMC10, XKR6, INTS1, DLAT, ODF2, MRPS2, FAR2, SRPRB, ZNF19, EMG1, CEP164, UBE2D1, RPL17, IMPDH2, PCSK5, DTNBP1, AOX1, MRPS27, C4orf33, SEPHS2, KCNT2, RING1, UMPS

Decreased expression (120):
- ATP6V0A4 (ATPase H+ transporting V0 subunit a4)
- TDRD12 (tudor domain containing 12)
- LRRTM1 (leucine rich repeat transmembrane neuronal 1)
- SCT (secretin)
- ARHGAP15 (Rho GTPase activating protein 15)
- MYO18B (myosin XVIIIB)
- TMEM196 (transmembrane protein 196)
- RGPD8 (RANBP2 like and GRIP domain containing 8)
- CA9 (carbonic anhydrase 9)
- TRIM36 (tripartite motif containing 36)
- TNFRSF13C (TNF receptor superfamily member 13C)
- DNAJC5G (DnaJ heat shock protein family (Hsp40) member C5 gamma)
- SCG2 (secretogranin II)
- BMP2 (bone morphogenetic protein 2)
- OR2A42 (olfactory receptor family 2 subfamily A member 42)
- MYBPC1 (myosin binding protein C1)
- KCNJ9 (potassium inwardly rectifying channel subfamily J member 9)
- MAGED4 (MAGE family member D4)
- MOGAT3 (monoacylglycerol O-acyltransferase 3)
- CA1 (carbonic anhydrase 1)
- GCLC (glutamate-cysteine ligase catalytic subunit)
- INSYN1 (inhibitory synaptic factor 1)
- CARMIL3 (capping protein regulator and myosin 1 linker 3)
- HPS6 (HPS6 biogenesis of lysosomal organelles complex 2 subunit 3)
- KCNQ1 (potassium voltage-gated channel subfamily Q member 1)
- PIRT (phosphoinositide interacting regulator of transient receptor potential channels)
- PARVG (parvin gamma)
- TACR2 (tachykinin receptor 2)
- TNFRSF18 (TNF receptor superfamily member 18)
- IRF8 (interferon regulatory factor 8)
- TM6SF1 (transmembrane 6 superfamily member 1)
- SPDYE6 (speedy/RINGO cell cycle regulator family member E6)
- AKAP3 (A-kinase anchoring protein 3)
- NTRK1 (neurotrophic receptor tyrosine kinase 1)
- PGM5 (phosphoglucomutase 5)
- ZMYND12 (zinc finger MYND-type containing 12)
- CEBPA (CCAAT enhancer binding protein alpha)
- GHDC (GH3 domain containing)
- ARHGAP20 (Rho GTPase activating protein 20)
- EPB41L3 (erythrocyte membrane protein band 4.1 like 3)
- MUC16 (mucin 16, cell surface associated)
- BTNL9 (butyrophilin like 9)
- SAMD7 (sterile alpha motif domain containing 7)
- CSF1R (colony stimulating factor 1 receptor)
- DAW1 (dynein assembly factor with WD repeats 1)
- ADGRL4 (adhesion G protein-coupled receptor L4)
- RGS8 (regulator of G protein signaling 8)
- MYH7B (myosin heavy chain 7B)
- TMED6 (transmembrane p24 trafficking protein 6)
- RBM44 (RNA binding motif protein 44)
- HIRA (histone cell cycle regulator)
- ZNF665 (zinc finger protein 665)
- CASZ1 (castor zinc finger 1)
- TMEM269 (transmembrane protein 269)
- EFNB2 (ephrin B2)
- SCIN (scinderin)
- TMEM9B (TMEM9 domain family member B)
- MYO1B (myosin IB)
- NOL8 (nucleolar protein 8)
- SUSD6 (sushi domain containing 6)
- MSH5 (mutS homolog 5)
- FEZF1 (FEZ family zinc finger 1)
- CCDC80 (coiled-coil domain containing 80)
- SOX7 (SRY-box transcription factor 7)
- SCARF1 (scavenger receptor class F member 1)
- SCN4B (sodium voltage-gated channel beta subunit 4)
- EVA1A (eva-1 homolog A, regulator of programmed cell death)
- SRGAP2C (SLIT-ROBO Rho GTPase activating protein 2C)
- POR (cytochrome p450 oxidoreductase)
- LZTR1 (leucine zipper like post translational regulator 1)
- SEMA7A (semaphorin 7A (JohnMiltonHagen blood group))
- TCL1B (TCL1 family AKT coactivator B)
- NCS1 (neuronal calcium sensor 1)
- XYLT2 (xylosyltransferase 2)
- RAB13 (RAB13, member RAS oncogene family)
- EHBP1L1 (EH domain binding protein 1 like 1)
- CDH11 (cadherin 11)
- UNC13D (unc-13 homolog D)
- ARHGEF18 (Rho/Rac guanine nucleotide exchange factor 18)
- PWWP3B (PWWP domain containing 3B)
- CCAR1 (cell division cycle and apoptosis regulator 1)
- PRPF6 (pre-mRNA processing factor 6)
- ZBTB37 (zinc finger and BTB domain containing 37)
- GPR153 (G protein-coupled receptor 153)
- ST7L (suppression of tumorigenicity 7 like)
- TSPAN7 (tetraspanin 7)
- TOP3B (DNA topoisomerase III beta)
- CKB (creatine kinase B)
- CCDC73 (coiled-coil domain containing 73)
- DENND10 (DENN domain containing 10)
- HID1 (HID1 domain containing)
- KCTD21 (potassium channel tetramerization domain containing 21)
- KISS1R (KISS1 receptor)
- CEL (carboxyl ester lipase)
- PRPF18 (pre-mRNA processing factor 18)
- PTGES3 (prostaglandin E synthase 3)
- UFC1 (ubiquitin-fold modifier conjugating enzyme 1)
- PPP1R3D (protein phosphatase 1 regulatory subunit 3D)
- CORT (cortistatin)
- SERPINB6 (serpin family B member 6)
- ZNF526 (zinc finger protein 526)
- AK7 (adenylate kinase 7)
- CLCN4 (Cl-/H+ antiporter 4)
- NRP1 (neuropilin 1)
- ITIH5 (inter-alpha-trypsin inhibitor heavy chain 5)
- GDPD4 (glycerophosphodiester phosphodiesterase domain containing 4)
- SLC46A1 (solute carrier family 46 member 1)
- MMP2 (matrix metallopeptidase 2)
- NRAS (NRAS proto-oncogene, GTPase)
- ZNF224 (zinc finger protein 224)
- NABP1 (nucleic acid binding protein 1)
- SYN2 (synapsin II)
- TOLLIP (toll interacting protein)
- DHX33 (DEAH-box helicase 33)
- SPDYE10 (speedy/RINGO cell cycle regulator family member E10)
- OARD1 (O-acyl-ADP-ribose deacylase 1)
- TRIM11 (tripartite motif containing 11)
- JMY (junction mediating and regulatory protein, p53 cofactor)
- CDK8 (cyclin dependent kinase 8)
- DMAC2 (distal membrane arm assembly component 2)
